Set: CPC004 PC3 24H-chlorpromazine-10.0
Species: Homo sapiens
Database: Enrichr library LINCS L1000 Chem Pert
Set type: genes differentially expressed after treatment with a drug or compound
Resource: https://clue.io/

Up-regulated or higher (39):
ASPN HACL2 GCLC ITGA8 RPA1 PGAM1 NPEPL1 TLR5 ANXA2P1 ITGA2 ANKRD10 NOTCH1 SLC27A3 NR3C1 GJD2 GPATCH1 PKLR WNT7A PRPF18 WSB2 TJAP1 HMGA2 RREB1 TRPM3 SOX11
CCNC CHML DSG2 NRF1 TPI1 IFNW1 NOLC1 CLCNKB DTX2 SYNRG XK REEP4 BMP3 ALOX5AP

Down-regulated or lower (5):
GNL3L, ZNF91, ZNF83, BCAR3, ATF7IP
